# LJP006 HS578T 24H-THZ-2-98-01-10

Organism: Homo sapiens
Source: Enrichr library LINCS L1000 Chem Pert
Set type: genes differentially expressed after treatment with a drug or compound
Resource: https://clue.io/

Up-regulated or higher (64):
- ADAM28 (ADAM metallopeptidase domain 28)
- ANKRD10 (ankyrin repeat domain 10)
- ANOS1 (anosmin 1)
- ANXA4 (annexin A4)
- AQP3 (aquaporin 3 (Gill blood group))
- ARL4C (ARF like GTPase 4C)
- CALB1 (calbindin 1)
- CALCA (calcitonin related polypeptide alpha)
- CCNB1IP1 (cyclin B1 interacting protein 1)
- CD302 (CD302 molecule)
- CDC25B (cell division cycle 25B)
- CDK19 (cyclin dependent kinase 19)
- CHPF (chondroitin polymerizing factor)
- COL11A1 (collagen type XI alpha 1 chain)
- CPVL (carboxypeptidase vitellogenic like)
- CXCL14 (C-X-C motif chemokine ligand 14)
- EDNRA (endothelin receptor type A)
- ENO2 (enolase 2)
- ERAP2 (endoplasmic reticulum aminopeptidase 2)
- ETV1 (ETS variant transcription factor 1)
- F12 (coagulation factor XII)
- F13A1 (coagulation factor XIII A chain)
- FABP4 (fatty acid binding protein 4)
- FAM3C (FAM3 metabolism regulating signaling molecule C)
- FCGR2B (Fc gamma receptor IIb)
- FZD7 (frizzled class receptor 7)
- G0S2 (G0/G1 switch 2)
- GALNT14 (polypeptide N-acetylgalactosaminyltransferase 14)
- H3-3B (H3.3 histone B)
- IGF1 (insulin like growth factor 1)
- ITPR3 (inositol 1,4,5-trisphosphate receptor type 3)
- KLK10 (kallikrein related peptidase 10)
- L1CAM (L1 cell adhesion molecule)
- LAMB1 (laminin subunit beta 1)
- LAMP5 (lysosome associated membrane protein 5)
- LEF1 (lymphoid enhancer binding factor 1)
- LRRN3 (leucine rich repeat neuronal 3)
- MTDH (metadherin)
- NDRG1 (N-myc downstream regulated 1)
- OBSL1 (obscurin like cytoskeletal adaptor 1)
- P4HA1 (prolyl 4-hydroxylase subunit alpha 1)
- PAN2 (poly(A) specific ribonuclease subunit PAN2)
- PCDH9 (protocadherin 9)
- PHLDA1 (pleckstrin homology like domain family A member 1)
- PLTP (phospholipid transfer protein)
- PPP3CA (protein phosphatase 3 catalytic subunit alpha)
- PRKCB (protein kinase C beta)
- PSPH (phosphoserine phosphatase)
- PTPRO (protein tyrosine phosphatase receptor type O)
- RRAGD (Ras related GTP binding D)
- RSL1D1 (ribosomal L1 domain containing 1)
- S100A2 (S100 calcium binding protein A2)
- SCG2 (secretogranin II)
- SDC1 (syndecan 1)
- SERPINI1 (serpin family I member 1)
- SRPX (sushi repeat containing protein X-linked)
- TDO2 (tryptophan 2,3-dioxygenase)
- TFAP2A (transcription factor AP-2 alpha)
- TGFB3 (transforming growth factor beta 3)
- TGFBR2 (transforming growth factor beta receptor 2)
- TMEM158 (transmembrane protein 158)
- TSPAN8 (tetraspanin 8)
- UNC119B (unc-119 lipid binding chaperone B)
- XIST (X inactive specific transcript)

Down-regulated or lower (83):
- SLC7A11 (solute carrier family 7 member 11)
- KRT7 (keratin 7)
- HMGCR (3-hydroxy-3-methylglutaryl-CoA reductase)
- SRGN (serglycin)
- SRC (SRC proto-oncogene, non-receptor tyrosine kinase)
- ADI1 (acireductone dioxygenase 1)
- H2AX (H2A.X variant histone)
- CLCA4 (chloride channel accessory 4)
- TMEM230 (transmembrane protein 230)
- S100P (S100 calcium binding protein P)
- DDAH1 (dimethylarginine dimethylaminohydrolase 1)
- MGLL (monoglyceride lipase)
- RBPMS (RNA binding protein, mRNA processing factor)
- ATP1B1 (ATPase Na+/K+ transporting subunit beta 1)
- TMSB15A (thymosin beta 15A)
- KDM5D (lysine demethylase 5D)
- NR4A3 (nuclear receptor subfamily 4 group A member 3)
- DLC1 (DLC1 Rho GTPase activating protein)
- AXL (AXL receptor tyrosine kinase)
- PLAGL1 (PLAG1 like zinc finger 1)
- CRNKL1 (crooked neck pre-mRNA splicing factor 1)
- DAAM1 (dishevelled associated activator of morphogenesis 1)
- TYMS (thymidylate synthetase)
- NR4A1 (nuclear receptor subfamily 4 group A member 1)
- CHMP6 (charged multivesicular body protein 6)
- PLPP3 (phospholipid phosphatase 3)
- CEACAM7 (CEA cell adhesion molecule 7)
- ATF3 (activating transcription factor 3)
- PSMD11 (proteasome 26S subunit, non-ATPase 11)
- RFTN1 (raftlin, lipid raft linker 1)
- KLF4 (KLF transcription factor 4)
- SCGB1D2 (secretoglobin family 1D member 2)
- SERPINE1 (serpin family E member 1)
- PHACTR2 (phosphatase and actin regulator 2)
- DUSP1 (dual specificity phosphatase 1)
- GADD45B (growth arrest and DNA damage inducible beta)
- HMG20B (high mobility group 20B)
- ATF5 (activating transcription factor 5)
- PDE4B (phosphodiesterase 4B)
- NQO1 (NAD(P)H quinone dehydrogenase 1)
- CLDN3 (claudin 3)
- BAMBI (BMP and activin membrane bound inhibitor)
- SERPINB2 (serpin family B member 2)
- FADS2 (fatty acid desaturase 2)
- JUND (JunD proto-oncogene, AP-1 transcription factor subunit)
- HEXIM1 (HEXIM P-TEFb complex subunit 1)
- MCAM (melanoma cell adhesion molecule)
- TPM1 (tropomyosin 1)
- SAMD4A (sterile alpha motif domain containing 4A)
- SMURF2 (SMAD specific E3 ubiquitin protein ligase 2)
- TNFRSF11B (TNF receptor superfamily member 11b)
- CD24 (CD24 molecule)
- CBR3 (carbonyl reductase 3)
- THBS1 (thrombospondin 1)
- SLC24A3 (solute carrier family 24 member 3)
- CEACAM6 (CEA cell adhesion molecule 6)
- NR4A2 (nuclear receptor subfamily 4 group A member 2)
- KLF2 (KLF transcription factor 2)
- PRKCH (protein kinase C eta)
- SGMS1 (sphingomyelin synthase 1)
- SORBS2 (sorbin and SH3 domain containing 2)
- CYFIP2 (cytoplasmic FMR1 interacting protein 2)
- NSFL1C (NSFL1 cofactor)
- PIR (pirin)
- SLC26A2 (solute carrier family 26 member 2)
- CRIM1 (cysteine rich transmembrane BMP regulator 1)
- PLCB4 (phospholipase C beta 4)
- EDN1 (endothelin 1)
- STXBP6 (syntaxin binding protein 6)
- MCL1 (MCL1 apoptosis regulator, BCL2 family member)
- ZW10 (zw10 kinetochore protein)
- EFHD1 (EF-hand domain family member D1)
- ABL1 (ABL proto-oncogene 1, non-receptor tyrosine kinase)
- HMGCS1 (3-hydroxy-3-methylglutaryl-CoA synthase 1)
- MT1E (metallothionein 1E)
- PCLAF (PCNA clamp associated factor)
- KRT18 (keratin 18)
- CCN2 (cellular communication network factor 2)
- NEDD9 (neural precursor cell expressed, developmentally down-regulated 9)
- LDOC1 (LDOC1 regulator of NFKB signaling)
- CKAP4 (cytoskeleton associated protein 4)
- HSPA2 (heat shock protein family A (Hsp70) member 2)
- CITED2 (Cbp/p300 interacting transactivator with ED-rich tail 2)
